Silenced gene: EME1
Species: Homo sapiens
Database: CM4AI KOLF21J CRISPRi Gene Perturbation Atlas, Harmonizome

Up-regulated genes (275):
ABCA4, ACKR1, ACOX2, ACP3, ADGRA1, AJM1, AK8, AKR1D1, AKR7A3, ALDOB, AMIGO1, ANO3, AP3S2, APBB1IP, APOE, AQP7, ARHGAP24, ARHGDIG, ARHGEF25, ARL14EPL, ARSA, ASB15, ASGR2, ATOH1, ATP7A,
AVP, AXDND1, AZU1, BCL2L15, BRINP3, BTNL9, C11orf87, C2CD4D, C3orf22, C6orf58, CAMK1G, CAPNS1, CATSPERH, CCAR1, CCDC9B, CCER2, CCN3, CCR9, CD19, CDH22, CDHR5, CEP44, CFAP52, CFP, CLDN34,
CLEC4A, CLEC5A, CLUH, COQ4, COX7A1, CPNE2, CPZ, CREBL2, CRH, CTSL, CXCL13, CXCL17, CXCL2, CXCR5, CXorf58, CYP2A13, DCAF4L1, DDC, DDX43, DEFB123, DERPC, DIABLO, DMRT1, DND1, DPM2,
DPP10, EIF4EBP1, ERICH5, FABP3, FAM163A, FAM167B, FAM194C, FAM90A11, FBL, FGF21, FKBP6, FTSJ3, GEM, GIP, GJB3, GJB5, GM2A, GOLGA8K, GOLGA8T, GPER1, GPR150, GPR156, GPR20, GRM3, GRP,
GTSF1, HAMP, HEPACAM, HLA-DPA1, HMG20B, HMGN5, HPGDS, HRH1, HRH4, HSD11B1, IER5L, IL1R1, IL4I1, INO80D, ITM2B, KBTBD2, KCNJ1, KCNJ15, KIF19, KL, KLHDC1, KNSTRN, KY, LAG3, LEF1,
LGR5, LHX5, LINGO2, LIPH, LMAN1L, LNPK, LOC124906010, LOXL4, LRRC69, LRRN4, LSM14B, LY6S, LY96, LYL1, LYLDT1, MAMDC2, MAMDC4, MAPK11, MEIOB, MGARP, MMP24, MNX1, MOGAT3, MT1G, MUSK,
MYO16, MYOC, NALCN, NBPF10, NELFCD, NELL1, NKX6-1, NR1D1, OPRL1, OR13A1, OR1F1, OR2A25, OR2D3, OR2F1, OR7D4, P2RY2, PABPC1L2B, PAG1, PAMR1, PARP15, PARP2, PCDHAC1, PCDHB12, PCDHGA4, PCDHGB6,
PDE8B, PDZRN4, PENK, PGA5, PI15, PI16, PIK3C2G, PLA2G4E, PLCD4, PLEK2, PLEKHN1, POU3F2, PPP1R14C, PRKAA2, PRPF18, PRRG1, PRSS21, PRSS38, PRSS55, PSORS1C1, PTPN22, RASGRF1, RBM24, RBM41, RGPD4,
RHBG, ROPN1L, RPLP0, RPS4X, RRH, RTP3, RXRB, S100B, S100PBP, SAMD9, SEL1L2, SELENOI, SERPINB3, SH2D6, SIPA1L2, SIX1, SLC2A2, SLC30A10, SLC36A3, SLC38A11, SLC39A12, SLC46A2, SLC4A9, SLX1A, SMIM41,
SMYD1, SNTN, SOX1, SOX5, SP140L, SPAM1, STAB1, STING1, STMN4, SUGT1, SYT5, TBC1D22B, TBC1D5, TCHP, TDRD6, TEKT2, TENM3, TEX48, TEX53, THTPA, TIMM9, TINAG, TINCR, TMC8, TMEM121B,
TMEM156, TMIGD3, TNFRSF13C, TOR4A, TP53BP2, TPMT, TRPM2, TSC1, TSPAN18, TTC7B, TYROBP, UNC93A, UPK3B, VPS28, YAF2, YPEL4, ZBED6, ZC3H6, ZFP92, ZIM2, ZNF226, ZNF467, ZNF638, ZNF732, ZNF841
